Organism: Homo sapiens
Source: CM4AI KOLF21J CRISPRi Gene Perturbation Atlas, Harmonizome

Up-regulated genes (249):
ABCA4 ABCD2 ACTL10 ADAP2 ADAT2 ADGRG1 ADM ADRB1 AKR1C2 ANGPTL3 ANKDD1A AQP9 ARGFX ARL13A ARSJ ASB14 ATXN1L AZGP1 B9D2 BFSP2 BHLHA9 BMP3 BTBD18 C19orf53 C6orf89
CABP4 CASP3 CBX1 CCDC198 CCDC27 CCDC50 CCN5 CCNB3 CCR3 CCR8 CDC40 CDH17 CDHR4 CEP350 CHRDL2 CHST5 CHSY3 CITED1 CLEC6A CMTM5 CNR2 CNTNAP4 CPSF4L CTXN1 CX3CL1
CYP2A6 CYSLTR1 DLK1 DNAAF19 DNAH2 DPRX DUXB EEF2K EFEMP2 ELAVL4 ENDOU ERVW-1 ETFBKMT ETV3L EVPL EXOC6 F10 FABP5 FAIM2 FAM177B FAM181B FAM187B FAM221B FAM229B FAM90A12
FAR2 FBXO47 FBXW10 FGF16 FGF7 FNDC11 FOXD1 FOXN4 FTL GABRA4 GALR3 GARIN6 GBA3 GDF10 GGACT GIMAP8 GJA5 GLT1D1 GLYATL1B GNA15 GNLY GOLGA6L4 GOLGA7B GPLD1 GRIN1
GRIN2B GRM6 GYPB H2BC3 HCRT HNF1A HSD17B13 HTR6 HTRA4 IDO2 IL19 IL40 IL4I1 IMPG1 IQCK IRAG2 IRX4 ITGAL ITIH2 ITPKA KANTR KCNA5 KLF2 KPNA5 KRT17
LCN1 LMX1B LOXL3 LRTM3 MAP3K19 MCM4 MEIG1 MGLL MMEL1 MMP20 MUC5B NCAPD2 NIPAL4 NOXO1 NR1H4 NR5A1 NRBP1 NRROS NTS NUTM2D OLIG1 OR10K1 OR56A4 OSTN OTOR
OTUD5 OVCH1 PABPN1 PARP1 PARP3 PAX3 PCDHB16 PCDHGB2 PDZD7 PIGZ PIN4 PISD PLAC1 PLEKHG7 PNLDC1 PNOC POLB PRAP1 PRB4 PRELP PRSS21 PRSS55 RASD1 RASL11A RBM44
RFTN1 RLBP1 RNASE11 RNASEL RRAGA RSPH4A RUFY4 RXFP1 SCARF1 SCN2B SELPLG SENP3 SERPINA5 SERPINB8 SH3RF1 SIAE SIM2 SLAMF9 SLC12A3 SLC22A24 SLC2A2 SLC2A7 SLC30A4 SLC7A3 SMIM10L1
SOX13 SPAG4 SPDYE6 SPINK6 SPMIP2 SPRR1B SS18 SST STARD6 STON1 SYNE4 SYT15B TBX20 TBXA2R TCAP TCIM TEX26 TEX35 THEMIS THRA TICAM1 TKTL1 TMEM125 TMEM235 TMEM255A
TMEM74B TMPRSS7 TOMM20L TP53 TPBGL TPRX1 TPSB2 TRIM55 TRPM8 TSHZ1 TSPAN17 TUBB8 VAMP8 VAV1 VSIG10L2 VWC2L WNT8B XRCC2 ZC2HC1B ZEB2 ZNF132 ZNF324B ZNF843 ZNF98

Silenced gene: ARHGEF11
